Organism: Mus musculus
Source: Enrichr library Drug Perturbations from GEO
Set type: genes differentially expressed after treatment with a drug or compound
Resource: http://www.ncbi.nlm.nih.gov/geo/

Up-regulated or higher (322):
2010003D24Rik 2010003K11Rik 2310007H11Rik 2810427C15Rik 4930579F01Rik 4930588G05Rik 4933438K21Rik 5031425E22Rik 5330421C15Rik 6820402I19Rik 8030488J09RIK 9430019C24Rik 9530010C24Rik 9530057J20Rik 9630010G10Rik A330023F24Rik A430061O12Rik Abcg2 Abhd17b Acaa1a Acaa1b Acnat2 Acot1 Acot3 Acot4
Acox1 Acox2 Acsl4 Acyp2 Adam11 Adgrg2 AI662501 Aldh3a2 Alox8 Anp32a Aox1 Apaf1 Arhgef40 Asap2 Asb4 Asb5 Asns AU018091 Axin2 Bbs12 BC004004 BC100530 Blvrb Bmal1 Bnc2
Btc C130079B09Rik C130081A10Rik C730034F03Rik C730036E19Rik C79468 Calr3 Ccdc158 Cd9 Cdkn1a Cftr Chkb Chrdl2 Chrm3 Chrna2 Clpx Cmtm4 Col24a1 Corin Cox19 Cpt1b Cpt2 Crat Creg1 Crot
Ctse Cuzd1 Cyp4a10 Cyp4a12b Cyp4a14 Cyp4a31 D130020G16Rik D430006K04 D930021H04Rik Ddias Decr1 Dglucy Dnai1 Dnase2a Dusp1 Dusp10 E130118H10Rik E430014L09Rik Ech1 Eci1 Edil3 Entpd5 Ephx1 Erdr1x Fam222a
Fam229a Fam3d Fbp2 Fermt1 Fgf21 Fhip1a Flvcr2 Fyb2 Gabrg3 Gadd45g Gale Gdap5 Gdf15 Gfra2 Ggt6 Gimap9 Gk Gk2 Gm10030 Gm15247x Gm16499 Gm3643 Gngt1 Gp5 Gpam
Gpc3 Gper1 Gpr62 Gpx2 Grhl1 Grpel2 Gspt2 Gsta2 Gstm4 Gtse1 Gsr H1f2 H1f3 H2bc14 H2bc26 Hacl1 Hoxd8 Hprt1 Hrnr Hsdl2 Hsp90ab1 Hspa4l Hspb1 Hspb6 Htatip2
Hunk Id1 Ifi27l2b Ifng Igbp1 Igfbp1 Igkv8-16 Il1a Il1rn Impa2 Insc Irs1 Kcnj11 Kif18a Klhdc1 Klra21 Kremen2 Krt18 Krt8 Krtap9-1 L3mbtl4 Lax1 Lcn2 Lgals4 Lgals6
Lgalsl Lgalsl2 Lgi4 Lpl Lrrn4 Lrfn3 Lrrc39 Mab21l3 Map1b Mdm2 Meig1 Mesp1 Mgarp Mipol1 Mogat1 Mpp4 Mrap Mrln Mst1r Mtnr1a Mvp Mycn Myl2 Myot Nat8
Nav2 Neat1 Nedd4l Nek2 Net1 Nfe2 Ngp Ninl Nkpd1 Nme1 Nmrk2 Myc Nol3 Notch1 Noxred1 Nqo1 Nrarp Nsun7 Nt5dc2 Nxpe3 Opn3 Or1ab2 Or4c113 Or5k8 Otop1 P2rx5
Pcdh8 Pctp Pde4d Pdgfc Phkg1 Pir Pla2g12a Plekhs1 Plin5 Plpp2 Pnpla3 Popdc3 Ppp1r3c Ppp1r3g Prelid2 Proca1 Psmd13 Psrc1 Ptger1 Ptgfr Pygo1 Rab30 Rad51b Rasgef1b Raver2
Reg3b Rem1 Rexo2 Rgs1 Rhou Rnf207 Rspo2 Rtp3 Rxfp3 Cd36 Scarb2 Sema5b Serinc2 Serpina7 Serpine1 Sgk1 Sgk2 Sh2d1a Sh3bgrl2 Slc16a1 Slc22a21 Slc22a29 Slc22a5 Slc25a2 Slc25a25
Slc30a10 Slc35d1 Slc41a2 Slc48a1 Slc6a15 Slc6a4 Slc7a3 Slc9b2 Smim18 Snord33 Socs3 Sox9 Spaca6 Spc25 Spmip4 Spon2 Stac3 Stk36 Ston1 Sult1e1 Sult2a7 Syt12 Taco1os Tars1 Tex12
Tff3 Tgoln2 Top2a Trim2 Triqk Ttc16 Tubb2a Tubb4b Ube2u Ubxn1 Ucp3 Ugdh Unc93a Upk1b Vldlr Vnn1 Vwa3b Wfdc3 Xkr6 Xlr3c Zfp389

Down-regulated or lower (278):
0610039H22Rik, 1700018B24Rik, 1700018L02Rik, 1700028E10Rik, 2310081J21Rik, 3110021N24RIK, 4632415L05Rik, 4930535E02Rik, 4930581F22Rik, 4932439E07Rik, 4933416I08Rik, 4933429H19Rik, 5830472F04Rik, 6030422H21Rik, 9530039L23Rik, A430093F15Rik, A930018M24Rik, Aacs, Abca8a, Abi3bp, Acsm1, Actl11, Adgrf1, Adgrv1, Adipor2,
Akr1d1, Alas1, Alas2, Angptl3, Ankrd45, Anks1, Apoc2, Arhgef26, Arl13b, Arrdc3, Atp12a, AY761185, B3galt1, Banp, BC021614, BC023105, Bcl9l, Blnk, Bmf, Bsnd, Btla, C2, C530036F05Rik, C8b, Cacng7,
Calhm6, Calr, Camk2b, Capn8, Casp14, Ccdc163, Ccl11, Ccnb1ip1, Cep290, Ces1b, Ces2a, Ces2g, Cfap20dc, Cfh, Chac1, Chaf1b, Chrna1, Chrng, Ciart, Cish, Clca1, Clcnka, Cldn13, Cmklr1, Col3a1,
Comt, Coq10b, Crhbp, Crybb3, Csta2, Ctnnbl1, Cyp1a2, Cyp26a1, Cyp26b1, Cyp2c37, Cyp2c40, Cyp2g1, Cyp3a44, Cyp7a1, D18ERTD232E, Dct, Depp1, Deptor, Derl3, Dhrs7, Diaph2, Dnajb8, Dnase1l2, Dpyd, Ect2,
Egr1, Eif4ebp3, Epb41l3, Epgn, Esr1, Fabp12, Fam25a, Fanci, Fdx1, Fhit, Filip1, Fjx1, Fmo3, Fnd3c2, Foxo4, Fras1, Frs3, Galnt13, Gamt, Gask1a, Gbp3, Gbp4, Gbp7, Gbp8, Rgs16,
Gna14, Gng10, Gpcpd1, Gpr4, Gprc5a, Gprin3, Grem2, Grid1, Grin3b, Gtsf1l, Homer2, Hpd, Hsbp1l1, Hsd3b5, Htra4, Ifi44, Ifit1, Ift80, Igkv4-91, Igsf23, Il15, Ildr2, Inhba, Itih1, Itm2a,
Jmy, Klf17, Klk9, Klra2, Lce1l, Lcn10, Lcn12, Lctl, Lin7a, Lipf, LOC100502592, Lonrf1, Lpin1, Lrat, Lrrc8e, Lrtm1, Lum, Ly6c2, Ly6m, Map2k6, Me3, Micu3, Mme, Mpeg1, Mr1,
Mrgpre, Mup6, Naaladl2, Nampt, Nckap5, Neb, Neurog3, Nmrk1, Npb, Nppc, Nrep, Nrg4, Ntrk2, Omd, Or10h28, Or13p5, Or14j1, Or2at1, Or51g2, Or52ae7, Or5a1, Or5al7, Or5p61, Or8s2, Pard3b,
Pcsk4, Pde6h, Pdzd7, Pemt, Per3, Pigr, Pim1, Pkia, Pklr, Pp2d1, Prap1, Prlr, Prrx2, Prss27, Ptprg, Radx, Rbm45, Rec114, Reg1, Rgs3, Rnase10, S100g, Sbk1, Serpina12, Serpina4-ps1,
Serpinb8, Setdb2, Shcbp1, Sis, Slc10a2, Slc22a28, Slc22a30, Slc22a7, Slc25a34, Slco1a1, Slco1a4, Slco1a5, Smad9, Smim10l2a, Socs2, Sox15, Spn-ps, Spry4, Stpg4, Stra6, Sult1b1, Sult1c2, Sult5a1, Susd4, Svep1,
Syt6, Tcim, Tctn2, Thrsp, Tlcd2, Tle4, Tmem14a, Tmem86b, Tmprss4, Tmsb15l, Tnrc18, Trhde, Tspan13, Tspyl3, Ttc39c, Ube2c, Ugt2a1, Ugt2b1, Upk1a, Usp2, Usp43, Vmn1r237, Wee1, Zap70, Zc3h8,
Zfp292, Zfp536, Zfp773

Set: TRICHLOROETHYLENE 6575 mouse GSE24278 sample 3311
Study: GSE24278
